# dantrolene-3867

Organism: Homo sapiens
Source: Harmonizome dataset CMAP Signatures of Differentially Expressed Genes for Small Molecules
Set type: small molecule perturbation
Association: gene-small molecule associations by differential expression of gene following small molecule perturbation
Measurement: gene expression by microarray

Increased expression (100):
- CYP2A6 (cytochrome P450 family 2 subfamily A member 6)
- CDC42EP3 (CDC42 effector protein 3)
- PRKCB (protein kinase C beta)
- HEXA-AS1 (HEXA antisense RNA 1)
- NR4A1 (nuclear receptor subfamily 4 group A member 1)
- HTR3A (5-hydroxytryptamine receptor 3A)
- SPEG (striated muscle enriched protein kinase)
- CDH2 (cadherin 2)
- MYBPC3 (myosin binding protein C3)
- HTR1F (5-hydroxytryptamine receptor 1F)
- FPR1 (formyl peptide receptor 1)
- TUBBP5 (tubulin beta pseudogene 5)
- HYMAI (hydatidiform mole associated and imprinted)
- TMOD1 (tropomodulin 1)
- TNFRSF25 (TNF receptor superfamily member 25)
- NHLH2 (nescient helix-loop-helix 2)
- DOK2 (docking protein 2)
- HLA-DPA1 (major histocompatibility complex, class II, DP alpha 1)
- SLC11A1 (solute carrier family 11 member 1)
- PRDX2 (peroxiredoxin 2)
- RBFOX1 (RNA binding fox-1 homolog 1)
- FCMR (Fc mu receptor)
- FCN2 (ficolin 2)
- FLJ11292
- CPLANE2 (ciliogenesis and planar polarity effector complex subunit 2)
- CNIH3 (cornichon family AMPA receptor auxiliary protein 3)
- MGAT3 (beta-1,4-mannosyl-glycoprotein 4-beta-N-acetylglucosaminyltransferase)
- KIFC3 (kinesin family member C3)
- PRLH (prolactin releasing hormone)
- CFAP410 (cilia and flagella associated protein 410)
- NEDD4L (NEDD4 like E3 ubiquitin protein ligase)
- APBA1 (amyloid beta precursor protein binding family A member 1)
- EGF (epidermal growth factor)
- ERC2-IT1 (ERC2 intronic transcript 1)
- AFDN (afadin, adherens junction formation factor)
- CEP250 (centrosomal protein 250)
- CFTR (CF transmembrane conductance regulator)
- RAP1GAP (RAP1 GTPase activating protein)
- QTGAL (queuosine-tRNA galactosyltransferase)
- POM121 (POM121 transmembrane nucleoporin)
- FST (follistatin)
- SAFB (scaffold attachment factor B)
- ACO2 (aconitase 2)
- RNF126P1 (ring finger protein 126 pseudogene 1)
- TICAM1 (TIR domain containing adaptor molecule 1)
- GHRH (growth hormone releasing hormone)
- REEP2 (receptor accessory protein 2)
- KCNAB2 (potassium voltage-gated channel subfamily A regulatory beta subunit 2)
- ACAP1 (ArfGAP with coiled-coil, ankyrin repeat and PH domains 1)
- HPS1 (HPS1 biogenesis of lysosomal organelles complex 3 subunit 1)
- KCNJ5 (potassium inwardly rectifying channel subfamily J member 5)
- SERPINI2 (serpin family I member 2)
- ACSBG2 (acyl-CoA synthetase bubblegum family member 2)
- MFGE8 (milk fat globule EGF and factor V/VIII domain containing)
- FGF5 (fibroblast growth factor 5)
- CLDN17 (claudin 17)
- LTBP4 (latent transforming growth factor beta binding protein 4)
- CEP112 (centrosomal protein 112)
- ICAM4 (intercellular adhesion molecule 4 (Landsteiner-Wiener blood group))
- ELAC2 (elaC ribonuclease Z 2)
- PAIP2B (poly(A) binding protein interacting protein 2B)
- INHA (inhibin subunit alpha)
- CAMSAP1 (calmodulin regulated spectrin associated protein 1)
- ARC (activity regulated cytoskeleton associated protein)
- BTF3P11 (basic transcription factor 3 pseudogene 11)
- ATN1 (atrophin 1)
- PGAP3 (post-GPI attachment to proteins phospholipase 3)
- AKAP5 (A-kinase anchoring protein 5)
- PSCA (prostate stem cell antigen)
- OSBPL10 (oxysterol binding protein like 10)
- DUX1 (double homeobox 1)
- EDDM3B (epididymal protein 3B)
- PGR (progesterone receptor)
- DGAT1 (diacylglycerol O-acyltransferase 1)
- FN1 (fibronectin 1)
- NECAB2 (N-terminal EF-hand calcium binding protein 2)
- GRM7 (glutamate metabotropic receptor 7)
- APOC1 (apolipoprotein C1)
- MYO9B (myosin IXB)
- FAXDC2 (fatty acid hydroxylase domain containing 2)
- WNT16 (Wnt family member 16)
- CNTN1 (contactin 1)
- CLEC11A (C-type lectin domain containing 11A)
- PHOX2B (paired like homeobox 2B)
- H2AC15 (H2A clustered histone 15)
- ITGB3 (integrin subunit beta 3)
- SGCE (sarcoglycan epsilon)
- GGT1 (gamma-glutamyltransferase 1)
- FUT7 (fucosyltransferase 7)
- ANK1 (ankyrin 1)
- ICAM1 (intercellular adhesion molecule 1)
- COLEC12 (collectin subfamily member 12)
- COQ8B (coenzyme Q8B)
- CACNA1C (calcium voltage-gated channel subunit alpha1 C)
- FGL2 (fibrinogen like 2)
- CLEC3B (C-type lectin domain family 3 member B)
- CARTPT (CART prepropeptide)
- PGLYRP4 (peptidoglycan recognition protein 4)
- ICOSLG (inducible T cell costimulator ligand)
- MIER2 (MIER family member 2)

Decreased expression (97):
- ACTL8 (actin like 8)
- AFAP1 (actin filament associated protein 1)
- AMH (anti-Mullerian hormone)
- ARHGDIB (Rho GDP dissociation inhibitor beta)
- ARRB1 (arrestin beta 1)
- AXIN1 (axin 1)
- BAHCC1 (BAH domain and coiled-coil containing 1)
- BLNK (B cell linker)
- BPGM (bisphosphoglycerate mutase)
- C14orf132 (chromosome 14 open reading frame 132)
- C4BPA (complement component 4 binding protein alpha)
- C5 (complement C5)
- CCDC186 (coiled-coil domain containing 186)
- CCT6B (chaperonin containing TCP1 subunit 6B)
- CHM (CHM Rab escort protein)
- CLDN1 (claudin 1)
- CRLF1 (cytokine receptor like factor 1)
- CSAD (cysteine sulfinic acid decarboxylase)
- CXADR (CXADR cell adhesion molecule)
- DAPK3 (death associated protein kinase 3)
- DBR1 (debranching RNA lariats 1)
- DEXI (Dexi homolog)
- DNAJC24 (DnaJ heat shock protein family (Hsp40) member C24)
- EEF2KMT (eukaryotic elongation factor 2 lysine methyltransferase)
- EFNA3 (ephrin A3)
- FAM30A (family with sequence similarity 30 member A)
- FANCC (FA complementation group C)
- FGF23 (fibroblast growth factor 23)
- FKBP10 (FKBP prolyl isomerase 10)
- FKBP5 (FKBP prolyl isomerase 5)
- FOXI1 (forkhead box I1)
- FUBP3 (far upstream element binding protein 3)
- GAMT (guanidinoacetate N-methyltransferase)
- GRHL2 (grainyhead like transcription factor 2)
- GTF2H4 (general transcription factor IIH subunit 4)
- GTF2I (general transcription factor IIi)
- HLA-J (major histocompatibility complex, class I, J (pseudogene))
- HP1BP3 (heterochromatin protein 1 binding protein 3)
- IDH1 (isocitrate dehydrogenase (NADP(+)) 1)
- IFI30 (IFI30 lysosomal thiol reductase)
- IPO8 (importin 8)
- IQSEC2 (IQ motif and Sec7 domain ArfGEF 2)
- KANSL1L (KAT8 regulatory NSL complex subunit 1 like)
- KBTBD11 (kelch repeat and BTB domain containing 11)
- KDM7A (lysine demethylase 7A)
- KIF23 (kinesin family member 23)
- KREMEN2 (kringle containing transmembrane protein 2)
- KYAT1 (kynurenine aminotransferase 1)
- MAVS (mitochondrial antiviral signaling protein)
- MCOLN1 (mucolipin TRP cation channel 1)
- MICB (MHC class I polypeptide-related sequence B)
- MRPL52 (mitochondrial ribosomal protein L52)
- MTG1 (mitochondrial ribosome associated GTPase 1)
- MUC3A (mucin 3A, cell surface associated)
- NOL10 (nucleolar protein 10)
- NOL6 (nucleolar protein 6)
- NPM3 (nucleophosmin/nucleoplasmin 3)
- OTUD3 (OTU deubiquitinase 3)
- PARG (poly(ADP-ribose) glycohydrolase)
- PIDD1 (p53-induced death domain protein 1)
- PITPNM1 (phosphatidylinositol transfer protein membrane associated 1)
- PLEKHA2 (pleckstrin homology domain containing A2)
- PLEKHM2 (pleckstrin homology and RUN domain containing M2)
- POLR1F (RNA polymerase I subunit F)
- PRKCE (protein kinase C epsilon)
- RNASEL (ribonuclease L)
- RNF113A (ring finger protein 113A)
- RNF167 (ring finger protein 167)
- RPS14P3 (ribosomal protein S14 pseudogene 3)
- RRN3 (RNA polymerase I transcription factor RRN3)
- RUFY1 (RUN and FYVE domain containing 1)
- S100A2 (S100 calcium binding protein A2)
- SLC2A6 (solute carrier family 2 member 6)
- SLC8B1 (solute carrier family 8 member B1)
- SLC9A7 (solute carrier family 9 member A7)
- SND1-IT1 (SND1 intronic transcript 1)
- SNX27 (sorting nexin 27)
- ST3GAL5 (ST3 beta-galactoside alpha-2,3-sialyltransferase 5)
- STON1 (stonin 1)
- TBX19 (T-box transcription factor 19)
- TGFB1I1 (transforming growth factor beta 1 induced transcript 1)
- TGFBR1 (transforming growth factor beta receptor 1)
- TMEM51 (transmembrane protein 51)
- TONSL (tonsoku like, DNA repair protein)
- TRPV1 (transient receptor potential cation channel subfamily V member 1)
- UBL4A (ubiquitin like 4A)
- USP32 (ubiquitin specific peptidase 32)
- VASH2 (vasohibin 2)
- VPS50 (VPS50 subunit of EARP/GARPII complex)
- WDR4 (WDR4 tRNA N7-guanosine methyltransferase non-catalytic subunit)
- WDR62 (WD repeat domain 62)
- WWC2 (WW and C2 domain containing 2)
- YARS2 (tyrosyl-tRNA synthetase 2)
- ZDHHC11 (zDHHC palmitoyltransferase 11)
- ZNF227 (zinc finger protein 227)
- ZNF358 (zinc finger protein 358)
- ZNF85 (zinc finger protein 85)
